CPC019 MCF7 24H-BRD-K61105081-10.0
Homo sapiens, Enrichr library LINCS L1000 Chem Pert

Set type: genes differentially expressed after treatment with a drug or compound
Resource: https://clue.io/

Up-regulated or higher (96):
- ABL1 (ABL proto-oncogene 1, non-receptor tyrosine kinase)
- ACHE (acetylcholinesterase (Yt blood group))
- ADCYAP1 (adenylate cyclase activating polypeptide 1)
- ADH5 (alcohol dehydrogenase 5 (class III), chi polypeptide)
- AGFG2 (ArfGAP with FG repeats 2)
- AKIRIN2-AS1
- AKR1C3 (aldo-keto reductase family 1 member C3)
- AKT3 (AKT serine/threonine kinase 3)
- ALPG (alkaline phosphatase, germ cell)
- AMT (aminomethyltransferase)
- AMZ2 (archaelysin family metallopeptidase 2)
- ANGPT2 (angiopoietin 2)
- APOE (apolipoprotein E)
- ARHGAP11A (Rho GTPase activating protein 11A)
- ARHGAP22 (Rho GTPase activating protein 22)
- ARHGEF16 (Rho guanine nucleotide exchange factor 16)
- ARHGEF3 (Rho guanine nucleotide exchange factor 3)
- ARID4B (AT-rich interaction domain 4B)
- ARTN (artemin)
- ASAP3 (ArfGAP with SH3 domain, ankyrin repeat and PH domain 3)
- ASCL1 (achaete-scute family bHLH transcription factor 1)
- ASIC2 (acid sensing ion channel subunit 2)
- ATP2A3 (ATPase sarcoplasmic/endoplasmic reticulum Ca2+ transporting 3)
- ATP6V0A1 (ATPase H+ transporting V0 subunit a1)
- ATP6V0E1 (ATPase H+ transporting V0 subunit e1)
- BAX (BCL2 associated X, apoptosis regulator)
- BBX (BBX high mobility group box domain containing)
- BNIP3 (BCL2 interacting protein 3)
- CACNA1F (calcium voltage-gated channel subunit alpha1 F)
- CACYBP (calcyclin binding protein)
- CALCRL (calcitonin receptor like receptor)
- CAPN1 (calpain 1)
- CARD10 (caspase recruitment domain family member 10)
- CARMIL1 (capping protein regulator and myosin 1 linker 1)
- CASKIN2 (CASK interacting protein 2)
- CASP6 (caspase 6)
- CCDC144A (coiled-coil domain containing 144A)
- CCL17 (C-C motif chemokine ligand 17)
- CCNA2 (cyclin A2)
- CD164 (CD164 molecule)
- CD40 (CD40 molecule)
- CDC20 (cell division cycle 20)
- CDK10 (cyclin dependent kinase 10)
- CEP68 (centrosomal protein 68)
- CEP72 (centrosomal protein 72)
- CEP85 (centrosomal protein 85)
- CFH (complement factor H)
- CHN2 (chimerin 2)
- CHRNA2 (cholinergic receptor nicotinic alpha 2 subunit)
- CLEC16A (C-type lectin domain containing 16A)
- CLU (clusterin)
- CNDP2 (carnosine dipeptidase 2)
- COL10A1 (collagen type X alpha 1 chain)
- COL11A1 (collagen type XI alpha 1 chain)
- COLGALT2 (collagen beta(1-O)galactosyltransferase 2)
- COMT (catechol-O-methyltransferase)
- CORO1A (coronin 1A)
- CPNE6 (copine 6)
- CRISP1 (cysteine rich secretory protein 1)
- DBP (D-box binding PAR bZIP transcription factor)
- DPM2 (dolichyl-phosphate mannosyltransferase subunit 2, regulatory)
- DSG2 (desmoglein 2)
- DST (dystonin)
- DTX2 (deltex E3 ubiquitin ligase 2)
- DUSP22 (dual specificity phosphatase 22)
- DYNC1LI2 (dynein cytoplasmic 1 light intermediate chain 2)
- EIF3A (eukaryotic translation initiation factor 3 subunit A)
- ELK1 (ETS transcription factor ELK1)
- ENSA (endosulfine alpha)
- ESYT1 (extended synaptotagmin 1)
- FBXO24 (F-box protein 24)
- FIS1 (fission, mitochondrial 1)
- GAPDH (glyceraldehyde-3-phosphate dehydrogenase)
- GHR (growth hormone receptor)
- HIC2 (HIC ZBTB transcriptional repressor 2)
- HLF (HLF transcription factor, PAR bZIP family member)
- ID4 (inhibitor of DNA binding 4)
- IGF1R (insulin like growth factor 1 receptor)
- IMP4 (IMP U3 small nucleolar ribonucleoprotein 4)
- ISYNA1 (inositol-3-phosphate synthase 1)
- MEST (mesoderm specific transcript)
- MIA2 (MIA SH3 domain ER export factor 2)
- MISP (mitotic spindle positioning)
- NAXD (NAD(P)HX dehydratase)
- NRP2 (neuropilin 2)
- PECR (peroxisomal trans-2-enoyl-CoA reductase)
- PLS1 (plastin 1)
- PMM2 (phosphomannomutase 2)
- PRKCI (protein kinase C iota)
- PRR5 (proline rich 5)
- PTK2B (protein tyrosine kinase 2 beta)
- RBM6 (RNA binding motif protein 6)
- SNHG20 (small nucleolar RNA host gene 20)
- SNX6 (sorting nexin 6)
- SYNGR3 (synaptogyrin 3)
- ZNF132 (zinc finger protein 132)

Down-regulated or lower (37):
- ADAM5 (ADAM metallopeptidase domain 5 (pseudogene))
- ADGRE3 (adhesion G protein-coupled receptor E3)
- AGL (amylo-alpha-1,6-glucosidase and 4-alpha-glucanotransferase)
- ALOX12 (arachidonate 12-lipoxygenase, 12S type)
- ALX3 (ALX homeobox 3)
- AMH (anti-Mullerian hormone)
- ARL1 (ARF like GTPase 1)
- ASGR1 (asialoglycoprotein receptor 1)
- ASNS (asparagine synthetase (glutamine-hydrolyzing))
- C8orf44 (chromosome 8 putative open reading frame 44)
- CDH18 (cadherin 18)
- CPNE6 (copine 6)
- DAXX (death domain associated protein)
- DIPK2B (divergent protein kinase domain 2B)
- DUSP4 (dual specificity phosphatase 4)
- EIF4EBP1 (eukaryotic translation initiation factor 4E binding protein 1)
- EIF4G1 (eukaryotic translation initiation factor 4 gamma 1)
- ELAVL1 (ELAV like RNA binding protein 1)
- FBXO28 (F-box protein 28)
- FXYD3 (FXYD domain containing ion transport regulator 3)
- GABRQ (gamma-aminobutyric acid type A receptor subunit theta)
- GMIP (GEM interacting protein)
- GUCY1A2 (guanylate cyclase 1 soluble subunit alpha 2)
- H2AC4 (H2A clustered histone 4)
- H2AC6 (H2A clustered histone 6)
- INPP1 (inositol polyphosphate-1-phosphatase)
- NIPSNAP2 (nipsnap homolog 2)
- NOP14-AS1 (NOP14 antisense RNA 1)
- NPHS1 (NPHS1 adhesion molecule, nephrin)
- PTPN21 (protein tyrosine phosphatase non-receptor type 21)
- RPS6 (ribosomal protein S6)
- STAT5B (signal transducer and activator of transcription 5B)
- TFDP1 (transcription factor Dp-1)
- TGFBR2 (transforming growth factor beta receptor 2)
- TRAM2 (translocation associated membrane protein 2)
- TUBB6 (tubulin beta 6 class V)
- WASHC3 (WASH complex subunit 3)
